Gene list: Linezolid
Species: Homo sapiens
Database: Enrichr library LINCS L1000 Chem Pert Consensus Sigs
Set type: genes differentially expressed after treatment with a drug or compound
Resource: https://maayanlab.cloud/sigcom-lincs/#/Download

Up-regulated or higher (245):
FOLR1, CPE, ITGBL1, EOGT, RRM2, TMEM267, CXCL3, MAGT1, ARPC5, MED7, VPREB1, SV2C, TIGAR, GPX1, FABP5, CDK1, MCM6, SLC44A4, SLC39A8, GNG10, CPM, SPRY2, DZIP1, ACAT2, SCG5,
NR4A2, EDNRA, SPRY4, RGS1, ZNF652, LUM, COL11A1, RDH14, NDUFC1, SUMO3, PROM1, WFDC2, PTK2, ARPC1B, LSM5, RBM3, PCLAF, HSPA8, NME4, CYCS, CALB1, CLIC1, RWDD1, KRT19, MYH10,
POLE2, CEP57, BEX4, GTF2I, TIMP3, NOX4, RAPGEF5, MAD2L1, COG7, HSD17B11, CDKN3, PPFIBP1, ATP5F1E, NID2, TEK, WASF1, INPP4B, SLC25A6, ACTA2, NKX2-2, APBB2, CD69, GUCY1A1, THY1, C1D,
PODXL, ICAM2, ATP5MG, EPHA3, CRYZ, PGAM1, RET, PLAT, DCK, SPP1, FKBP9, CLDN10, SPON1, CCNG1, PTPRG, PPP1R16B, CLEC11A, ATP8B1, MAP9, SELE, CCNE2, CBX3, SLC15A2, TYMS, CDH6,
EIF3K, FRZB, UBE2G2, PLAU, PIGP, LGR5, KIF1A, HMGCS1, FZD4, DCHS1, TPM4, TSPAN13, MAGED1, SLC75A1, PFDN4, PCSK1N, ARPC3, NPIPB3, RNF144A, EPB41L1, TCN1, PTGER3, IFIT1, F2RL1, MMP7,
STEAP1, PLK2, ZNF512B, CCND1, GHR, TAF9B, PIK3C2B, RAP1B, AKR7A2, LPCAT1, CCNB1, IRX5, LMO2, RBM34, UROS, CCL20, CEACAM6, CD200, SLC37A4, MMP9, NPY, ARMCX1, TGFBR2, ATF2, GALNT3,
STUB1, RAC2, SLC12A1, LST1, KLF10, IL10RB, SC5D, KL, SHCBP1, CAPG, TXNDC9, PRPF4, IFRD2, COL10A1, EMX2, MXRA5, POSTN, IFIT3, UCHL1, METTL9, ITGB1BP1, PYCARD, PRELP, TRIB2, TIMM9,
SSPN, MSN, NDN, HES1, THBS1, TYRP1, DHFR, KCNJ16, NPDC1, HOXB6, PGK1, NPY1R, RNASET2, MFAP5, NREP, PTEN, RPS4Y1, CRYBG1, NUSAP1, TSPYL5, KCNN2, FCGBP, CAVIN3, SIDT1, PTTG1,
RPL39L, OSBPL8, GNAI1, MEOX2, MCUB, GUCY1B1, ERG, DNTT, SCG2, PHACTR1, RHOBTB1, SLC4A4, OAS1, PAK1, RNF128, BHLHE41, TNFSF10, SDHD, THBS2, PEG10, RGS5, ADGRF5, PTGER4, PCYOX1, ISL1,
FUT8, CDH5, SPRY1, LAT2, G0S2, TSPAN8, DUT, TNFAIP6, PGAP1, TIMM22, SPATA20, DPYSL2, CASP1, COX7B, LXN, SST, KCTD12, CXCL2, HTR2B, E2F2

Down-regulated or lower (248):
ABAT, ABCA1, ABCC1, ABCG1, ABHD4, ABHD6, ACADVL, ACSL1, ADAM19, ADAMDEC1, ADM, AKAP1, AKR1B10, AKR1C1, AKR1C2, AKR1C3, ALDH1A1, ALOX12, ALOX5AP, ANKS1A, ANXA1, APOD, AQP3, ARID5B, BASP1,
BLNK, BRD4, BTG1, CALML3, CAV1, CCDC86, CCL18, CCL5, CCNL1, CCR1, CD163, CD40, CD72, CD8A, CD96, CDKN1A, CES1, CFD, CIAO3, CLC, CLIC2, CLIC3, CLU, COMT, CPA3,
CPS1, CRCT1, CSF2RB, CSGALNACT1, CSRP2, CST7, CTSC, CXCL13, CYB5R2, CYP1A1, CYP26A1, CYP26B1, CYP4F3, DAB2, DDX42, DIPK1A, DKK1, DLX5, DNAJA3, DNASE1L3, DNMBP, DRC9, DSG3, EDN3, EFHD1,
EGR1, ELANE, ENO3, EPS8L2, FABP4, FAM110B, FBN2, FBXL7, FCGR3B, FNDC3B, FOXO1, FSD1, FUCA1, FZD10, G6PD, GABRE, GCLC, GEM, GNAS, GPM6A, GPNMB, GPR171, GPRC5A, GPRC5B, GSTA1,
GZMA, GZMB, GZMK, HEY2, HMOX1, HSPH1, IGFBP5, IKZF1, IL1R1, IL2RB, KANK1, KAZN, KDM1A, KIF5B, KLF5, KLHL21, KLK11, KLK13, KLRK1, KRT17, KRT23, KRT81, KYNU, LCK, LHFPL2,
LIMCH1, LMO3, LRP4, LYVE1, MAGEA3, MAGEA6, MAN1C1, MAP7, MARCO, MED13, MGLL, MMP19, MRPS2, MS4A1, MSX1, MT1X, MTCL1, NAV2, NAXD, NCALD, NFATC3, NPC1, NTRK2, NUDT9, ORM1,
OXTR, P2RX5, PALLD, PAX5, PAX6, PBX1, PDGFC, PDGFRA, PFN2, PGD, PHACTR2, PHLDA1, PIK3CA, PIM1, PINK1, PIP, PLA2G7, PLAAT3, PLCB3, PLPP2, PLPP3, PLTP, PMP22, POLG2, POLR1D,
PPFIBP2, PRAME, PRF1, PRKCZ, PRSS21, PRTN3, PSPC1, PTCH1, PTGDS, RHCG, RND3, RNF167, RNH1, RPS6KA5, RRBP1, RRS1, S100A12, S100A8, S100A9, SCD5, SCGB2A2, SCPEP1, SCRG1, SEC14L1, SEMA4A,
SERPINA5, SERPINE2, SIRT7, SLC16A6, SLC24A3, SLC26A3, SLC38A1, SLC7A1, SLN, SNX11, SOX9, SPARCL1, SPHK1, SPOCK1, SQSTM1, SREBF1, SRPK2, SRSF4, SSX1, STAP1, STAR, STC2, SUPV3L1, SYNM, TALDO1,
TBX3, TFF3, TLR4, TPD52L1, TPSB2, TRPS1, TSPAN7, TUT7, TXNRD1, UBE2G1, USP47, USP7, UST, VDAC1, VEGFC, WBP2, WEE1, WIF1, WLS, WNT5A, ZDHHC13, ZNF365, ZNF395
